GSE173997_3_v_0_clic4_mouse
Mus musculus (genes given as human orthologs), Harmonizome dataset RummaGEO Gene Perturbation Signatures

wt h2o2 strain background fvb/n1 cell line 6dt1 mammary cancer /variation wildtype cells treated 1um vs ko h2o2 strain background fvb/n1 cell line 6dt1 mammary cancer /variation clic4 knockout treated 1um (RummaGEO, )

Study: GSE173997
Link: https://rummageo.com/term-search?q=GSE173997
Set type: gene perturbation
Association: gene-gene perturbation associations by differential expression of genes across RNA-seq samples from NCBI GEO
Measurement: gene expression by RNA-seq

Decreased expression (1248):
AACS, AAR2, AARS1, ABCC3, ABCC5, ABCD1, ABHD4, ABHD5, ABHD8, ABR, ABRACL, ABTB1, ACACA, ACER3, ACO2, ACOT13, ACOX3, ACSBG1, ACSL5, ACTN1, ACTR2, ADA, ADAM8, ADAM9, ADAMTS6,
ADAR, ADCK1, ADD1, ADD3, ADGRF5, ADGRG3, ADGRL2, ADH7, ADI1, ADORA1, ADRA1B, AFAP1, AFDN, AFF2, AGMO, AGO1, AGO4, AGPAT3, AGRN, AHCYL2, AHNAK2, AJUBA, AKAP9, AKT2, ALCAM,
ALG12, ALOXE3, ALS2CL, AMDHD2, AMPD3, AMZ1, ANGPT4, ANGPTL2, ANKIB1, ANKRD12, ANKRD13B, ANKRD24, ANKRD29, ANKRD44, ANKRD52, ANO6, ANTXR1, ANXA3, ANXA5, ANXA7, AP3D1, AP3M1, APCDD1, APLP1, APOBEC3H,
APOBR, APOF, APP, AQP5, ARAF, ARFGEF2, ARHGAP12, ARHGAP31, ARHGAP39, ARHGDIB, ARHGEF10, ARID4B, ARL11, ARL2BP, ARL8A, ARPC5, ARPC5L, ASAH1, ASAP3, ASB13, ASCC2, ASL, ASPA, ATF1, ATG2B,
ATG9B, ATMIN, ATOSB, ATP11A, ATP13A4, ATP1A1, ATP6AP1, ATP6V0B, ATP6V0C, ATP6V0D1, ATP6V1A, ATP6V1C1, ATP6V1D, ATP6V1E1, ATP6V1G1, ATP9B, ATRAID, ATXN10, AVIL, B4GALT5, B4GALT6, B4GALT7, BACE1, BACE2, BACH2,
BAZ2A, BAZ2B, BBX, BCAS3, BCAT1, BCAT2, BEND6, BHLHE41, BICD1, BICDL1, BKGD, BLOC1S3, BNC1, BOC, BRAP, BSCL2, BST1, BST2, BTBD6, BTBD8, BTG4, C11orf52, C14orf180, C1orf216, C1QTNF1,
C5, C5orf22, C6orf132, C6orf62, C8orf48, CA12, CAB39L, CABIN1, CADM1, CAGE1, CALCOCO1, CALM1, CALR, CAPN1, CAPN2, CAPN5, CARMIL1, CAST, CASTOR2, CATSPERD, CAVIN2, CBR1, CBX6, CBX7, CC2D1A,
CCBE1, CCDC126, CCDC186, CCDC93, CCN2, CCND1, CCNDBP1, CCNJL, CCNY, CCSER1, CD24, CD276, CD38, CD68, CDC14B, CDCP1, CDK16, CDK18, CDK5, CDKL2, CDKL3, CDKN1B, CDON, CDSN, CELSR1,
CEP164, CERS5, CERS6, CERT1, CFAP74, CFH, CGN, CGREF1, CGRRF1, CHCHD10, CHID1, CHKA, CHMP1B, CHMP2B, CHMP4C, CHMP6, CHPT1, CHRNB1, CIB1, CKB, CLBA1, CLCF1, CLCN4, CLCN7, CLEC2L,
CLIC4, CLIP2, CLN3, CLN5, CLN8, CLOCK, CLPTM1L, CLSTN1, CMPK2, CMTM3, CMTM8, CNDP2, CNKSR3, CNN3, CNST, COASY, COL11A2, COL14A1, COL7A1, COMMD2, COMMD3, COMMD6, COPS3, CORO6, COXFA4L3,
CPEB2, CPED1, CPLANE1, CPNE2, CPNE3, CR1L, CRAT, CREBL2, CREG1, CRELD1, CROT, CRYBG1, CRYZ, CSNK1A1, CSTB, CSTF3, CTNNA1, CTNNAL1, CTNND1, CTNS, CTSA, CTSD, CTSO, CTTN, CUL9,
CUTA, CX3CL1, CXXC4, CYB561A3, CYB5A, CYP4V2, CYRIA, CYSTM1, DAPK1, DAZAP2, DBNL, DCAF6, DCLK1, DCUN1D2, DDB1, DDT, DDX46, DDX5, DECR2, DEDD2, DEGS1, DENND3, DERL1, DESI1, DGKA,
DGKQ, DGKZ, DHCR7, DHRS11, DHX29, DHX57, DHX58, DHX9, DIAPH2, DIP2A, DIPK2A, DLG1, DMXL2, DNAJB11, DNAJB6, DNAJC14, DNAJC28, DNASE1L1, DNM2, DOCK5, DOCK6, DPP3, DPP7, DPP9, DSC2,
DSG2, DSG3, DSPP, DTHD1, DTX3, DTX4, DUSP13A, DYNC1I2, DYNLL1, DYRK4, DYSF, EAF1, EBF1, EBP, EDEM2, EDIL3, EEF1AKMT1, EEF2K, EEIG1, EFNA1, EFNA4, EHBP1, EIF2AK2, EIF4EBP2, EIF4G3,
EIF5B, ELAPOR2, ELF1, EME2, ENDOD1, ENPP2, ENPP5, ENTPD3, ENTPD5, ENTREP1, EOGT, EOMES, EPB41, EPB41L1, EPB41L4B, EPDR1, EPHB2, EPHB6, EPS8, ERMP1, ERP27, ERP29, ESD, ESR1, ESYT2,
ETFRF1, ETNK1, ETV1, ETV5, EXD2, EYA1, EYA2, F11R, FABP5, FADS3, FAM110B, FAM120A, FAM135A, FAM13C, FAM167A, FAM174A, FAM193B, FAM3A, FAM3C, FAM50A, FBXL17, FBXL4, FBXO32, FBXW5, FCHO2,
FDPS, FECH, FGD3, FGF11, FITM2, FKBP14, FKBP7, FKBP9, FLAD1, FLCN, FLOT1, FLVCR1, FMNL2, FNDC3A, FNIP2, FOXF1, FPGT, FRMPD1, FRRS1, FUCA1, FUCA2, FYB2, FYRD1, GABARAP, GALC,
GALK2, GALNT10, GALNT11, GALNT12, GALNT3, GAREM1, GAS1, GAS2L3, GAS6, GATA4, GATD1, GBA1, GCA, GCNT4, GDE1, GDPD3, GET3, GFRA4, GGH, GHDC, GHITM, GHRL, GIGYF2, GIN1, GINM1,
GLA, GLMP, GLRB, GLRX, GLYR1, GMCL1, GMDS, GMPR, GNAI2, GNAO1, GNAQ, GNG11, GNG12, GNG2, GNPDA1, GNPTAB, GNS, GOLGA4, GOLGB1, GPAT3, GPC4, GPNMB, GPR108, GPRASP3, GPRIN3,
GPT, GREB1L, GRID1, GRINA, GRN, HABP4, HACL2, HAPLN4, HAVCR2, HBP1, HDDC2, HELQ, HELZ2, HERC6, HERPUD2, HES6, HEXA, HEXB, HHLA1, HIF1A, HINT3, HIP1R, HK1, HMG20A, HMG20B,
HMOX1, HNRNPLL, HNRNPM, HNRNPU, HNRNPUL2, HOGA1, HOOK2, HOXC13, HS1BP3, HS6ST1, HSCB, HSD17B4, HTATIP2, HYCC1, HYOU1, IAH1, ICA1, IDNK, IDS, IDUA, IFI27L2, IFI30, IFIH1, IFT70B, IGF2BP1,
IGSF3, IKBKG, IL18RAP, IL24, IL34, IL7, IMPACT, INF2, INHBB, INPP5E, INPP5K, IQCF3, IRAK3, IRF7, IRF9, IRGQ, ISG15, ITFG1, ITGA8, ITGB5, ITGB7, ITGBL1, ITM2C, ITPKB, ITSN2,
JAK2, JCAD, JKAMP, JMJD8, JTB, JUP, KANK1, KAT2B, KAZN, KCNAB3, KCTD10, KDM1B, KDSR, KHDRBS3, KIAA0319L, KIAA0930, KIAA1217, KIAA1549, KIDINS220, KIF16B, KIF1C, KIF3A, KIF3B, KIF6, KLC4,
KLF10, KLF3, KLHL13, KLHL21, KLHL36, KLRG2, KNOP1, KRABD3, KRCC1, KRT18, L3MBTL3, LAMA3, LAMB1, LAMB3, LAMP1, LAMP2, LAMTOR3, LARGE1, LCP1, LDAH, LDLRAP1, LEPR, LEPROT, LGALS9, LGALSL,
LGR6, LHFPL2, LHX6, LIPA, LLGL2, LMBRD1, LMF1, LMO1, LONP1, LONRF3, LOXL4, LPCAT1, LPGAT1, LPL, LRATD2, LRBA, LRFN3, LRP10, LRP8, LRRC61, LRRK1, LRSAM1, LXN, LYPLAL1, LYSET,
LYSMD2, LZTR1, M6PR, MADD, MAF, MAGED1, MAN2A1, MAN2B1, MAN2B2, MANF, MAP2, MAP4K3, MAP9, MARCHF8, MARCKS, MAST4, MAT2A, MAVS, MBOAT2, MBP, MCOLN1, MDH1, ME1, MEA1, MED10,
MESD, METTL21A, MFAP3L, MFN2, MFSD1, MFSD11, MFSD6, MGAT4A, MGAT5, MGRN1, MGST1, MIA3, MICAL3, MICALL1, MICU1, MID2, MIEN1, MINDY2, MIP, MITD1, MKNK2, MMP10, MMP28, MON1B, MORC4,
MOSPD1, MOSPD2, MPDZ, MPG, MPHOSPH8, MPP1, MPPE1, MPZL1, MRGPRE, MROH1, MRPL33, MSLN, MSMO1, MSRB2, MSRB3, MSX1, MTARC2, MTFR1L, MTMR1, MTMR6, MVB12B, MVD, MX1, MYLK, MYO6,
NAA60, NAAA, NACC2, NAGK, NARS1, NAT9, NBEA, NBR1, NCAN, NCKIPSD, NCOA1, NECTIN3, NEDD4L, NEO1, NEURL1, NHLRC3, NIPAL3, NIPSNAP1, NISCH, NKTR, NLGN2, NMI, NMT1, NNT, NOCT,
NPC1, NPDC1, NPHP3, NRCAM, NRDC, NSMAF, NT5C2, NT5DC1, NTRK3, NUB1, NUCB1, NUCB2, NUDT7, NUGGC, NUS1, OAS3, OGDHL, OGT, OPTN, OS9, OSTM1, OXR1, P2RX3, P4HA2, PACS2,
PACSIN3, PAFAH2, PALLD, PANK1, PAOX, PAPOLG, PAQR8, PARP10, PARP14, PARP3, PARP4, PARP9, PAX8, PBX1, PBXIP1, PCCA, PCDH1, PCMTD1, PCYOX1, PCYT1B, PCYT2, PDE5A, PDE8A, PDIA3, PDIA4,
PDIA6, PDLIM1, PDLIM5, PEA15, PEDS1, PERP, PFKFB2, PGAP1, PGAP6, PGD, PGM1, PHEX, PHF20L1, PHF3, PHF8, PHKB, PHLDB1, PHLDB2, PHLPP2, PHYHD1, PI4KA, PIGK, PIGM, PIK3R1, PIP4K2B,
PIP4K2C, PIP4P1, PIP5K1C, PITPNC1, PKDCC, PKP4, PLA2G6, PLCG2, PLCL1, PLEKHA5, PLEKHN1, PLIN3, PLOD2, PLPP3, PLSCR2, PLXNA1, PLXNA2, PLXNA4, PNPLA6, POFUT4, PON2, PORCN, PPARGC1A, PPIB, PPIP5K1,
PPM1H, PPM1L, PPOX, PPP1R26, PPP2R5A, PPT1, PRAF2, PREPL, PRKAG2, PRKCE, PRKCSH, PRKD1, PRKX, PROCR, PRODH, PRPSAP1, PRR9, PRSS22, PRSS23, PRUNE2, PRXL2A, PSAP, PSCA, PSD3, PSMD2,
PTGR1, PTGS1, PTK7, PTPN3, PTPRA, PTPRM, PTRH1, PTTG1IP, PWWP2B, PYCR1, PYROXD2, QPCT, RAB10, RAB1A, RAB21, RAB23, RAB29, RAB32, RAB38, RAB3GAP1, RAB4B, RAB5B, RAB6B, RALGAPB, RAMP3,
RAP1GAP, RAPGEF2, RAPGEF3, RAPGEF5, RARG, RARS1, RASSF6, RBM15B, RBM20, RBM5, RBMS2, RECK, RELCH, RELL1, RENBP, REPS2, RETREG2, RGL1, RHOBTB2, RHOD, RHOU, RHPN2, RIDA, RIGI, RIPK3,
RIPOR1, RIPOR3, RMND1, RNASEL, RNF11, RNF128, RNF130, RNF144A, RNF144B, RNF145, RNF152, RNF182, RNF185, RNF217, RNF39, RNH1, RNPEP, RNPEPL1, ROCK1, RORA, RRAGC, RRAGD, RRM2B, RSAD2, RUFY2,
SACS, SAFB2, SAMD12, SAMD4B, SAMD9L, SAP30L, SARS1, SASH1, SC5D, SCAPER, SCARA5, SCARB2, SCEL, SCN8A, SCP2, SCPEP1, SCRN1, SCUBE3, SCYL2, SDR39U1, SEC24C, SEC61A2, SECISBP2L, SEL1L, SEMA3C,
SEMA3F, SEPTIN11, SEPTIN5, SEPTIN8, SERINC1, SERTAD4, SESN3, SETBP1, SETMAR, SF3B3, SFPQ, SFSWAP, SGCD, SGPL1, SGSH, SH3BP4, SH3KBP1, SHISA5, SHROOM1, SHROOM3, SIGLEC15, SIPA1L1, SIRT2, SKAP2, SKIC2,
SLC12A1, SLC12A2, SLC15A4, SLC16A3, SLC17A5, SLC18A1, SLC22A23, SLC22A4, SLC25A21, SLC25A27, SLC25A37, SLC25A44, SLC25A48, SLC26A1, SLC26A11, SLC26A2, SLC29A3, SLC35A5, SLC35B1, SLC35B4, SLC35E3, SLC35F2, SLC38A12, SLC38A2, SLC38A6,
SLC38A7, SLC39A11, SLC40A1, SLC41A3, SLC45A4, SLC48A1, SLC49A3, SLC4A3, SLC52A3, SLC5A6, SLC61A1, SLC66A3, SLC6A15, SLC6A8, SLC8B1, SLC9A2, SLC9A9, SLC9D1, SLCO2A1, SLCO4A1, SLIT2, SLITRK5, SLMAP, SLTM, SMARCA2,
SMCR8, SMIM8, SMPD1, SMPDL3A, SMYD3, SMYD4, SNAP29, SNAPC5, SNCA, SNRNP70, SNRPN, SNX19, SNX33, SOD3, SORD, SORL1, SP100, SPACA6, SPG11, SPG21, SPPL2A, SPRING1, SPRY1, SPRYD3, SPTAN1,
SPTBN1, SPTLC1, SRI, SRPK2, SRR, SSBP3, SSH1, SSH3, ST3GAL4, ST3GAL6, ST6GAL1, ST6GALNAC3, ST8SIA1, STARD3, STAT1, STAT2, STAT5A, STAT6, STAU2, STBD1, STC2, STK10, STK11IP, STRBP, STRN,
STX7, STXBP2, STXBP5, SUMF1, SUOX, SWI5, SYN3, SYT8, TAF6L, TAFA5, TALDO1, TBC1D16, TBC1D2, TBC1D20, TBC1D30, TBC1D5, TBCB, TCEA3, TCF7L2, TCIRG1, TDRD7, TECPR1, TENM4, TFAP2A, TGFB3,
THBS1, THRB, THSD4, TIA1, TJP1, TKFC, TLN2, TLR3, TM7SF2, TMC6, TMCC3, TMEM106B, TMEM123, TMEM127, TMEM131L, TMEM140, TMEM144, TMEM150A, TMEM171, TMEM175, TMEM184B, TMEM252, TMEM254, TMEM268, TMEM41B,
TMEM50B, TMEM64, TMEM71, TMEM8B, TMOD3, TMSB4X, TMTC2, TMTC4, TNFAIP2, TNFRSF21, TNRC6A, TNS2, TNS4, TOM1, TOM1L1, TOR1AIP2, TOR1B, TOR4A, TP53I11, TP53INP2, TPD52, TPD52L1, TPP1, TPRN, TRAM2,
TRAPPC11, TRAPPC12, TRAPPC3, TRIM11, TRIM2, TRIM21, TRIM25, TRIM26, TRIM44, TRIM6, TRIP11, TSLIG3C, TSPAN14, TSPAN17, TTC17, TTC39A, TTC5, TTC9, TTLL1, TUBA8, TWF1, TXNDC16, TXNRD1, TYK2, UAP1L1,
UBA7, UBAP2L, UBE2D1, UBE2H, UBE4A, UBQLN2, UCN, UGCG, UGGT1, ULK2, UNC13D, USB1, USP18, USP25, USP32, USP8, UVSSA, VAC14, VANGL1, VASN, VCP, VCPIP1, VGLL4, VLDLR, VPS11,
VPS18, VPS33A, VPS35, VPS35L, VPS41, VPS50, VPS53, VWF, WASHC2C, WASHC4, WASHC5, WDFY1, WDR24, WDR45, WDR7, WDR81, WFDC2, WFS1, WLS, WNT7B, WSB2, WWC1, XAF1, XDH, XPNPEP1,
XPNPEP2, XYLT1, YIPF1, YPEL5, ZAN, ZBTB1, ZBTB38, ZBTB4, ZC3H13, ZC3H7A, ZCRB1, ZDHHC18, ZFAND6, ZFHX4, ZFYVE1, ZFYVE26, ZGPAT, ZNF317, ZNF518B, ZNF638, ZNF704, ZNFX1, ZSWIM8
